Organism: Homo sapiens
Source: Enrichr library RNAseq Automatic GEO Signatures Human
Set type: genes differentially expressed between conditions of a GEO RNA-seq study

Up-regulated or higher (250):
ING4, RNASE4, VTCN1, QPCT, TFDP2, TICAM2, SLC2A6, LTB, PPFIA3, NOG, TMX4, PMEPA1, FAHD2CP, MVK, ERRFI1, PRR36, APOBEC3B, PTK6, VIPR1, SFXN3, CXCL8, TM4SF1, WLS, ANXA8, ZNF391,
SCD, PGCKA1, JAZF1, ENTPD2, HOMEZ, TMEM107, PSMB9, TESK2, PRSS8, SREBF1, RTN4RL2, CACNG4, FAM167A, RRAS, RHEBL1, SLC16A13, SAA1, EEF1A2, TRAPPC6A, IDI1, GGPS1, TSPAN5, HNMT, ZNF329, KBTBD3,
RASA4, QPRT, REN, FRAT2, RYR1, F2RL2, SOX4, SLC44A4, HDAC5, NR4A1, TRIQK, PRSS16, SAA4, NBEAP3, CHST4, MED18, CRYL1, SLC41A3, DRC10, NANOS1, TMEM156, CD47, LNP1, PRSS23, LZTFL1,
SAA2, FAHD2B, SUMF1, CCNG2, DIPK1A, OPTN, CAV1, TMEM132A, ABTB1, DHRS2, NPC2, KDELR3, CBX7, SORBS2, SLC2A10, SEMA4A, SCEL, ALDOC, TTLL1, ZNF256, CRIP2, HSD17B7, FBXL12, EMB, AKAP7,
FADS2, ZNF204P, MTURN, PIK3IP1, MLF1, TAPBPL, AC010970.2, WDR54, CD22, TSC22D3, MMAB, IFIT5, GNG4, WIPI1, KRT23, IFT57, FAM20C, TGFB1I1, WBP1, SAV1, SOCS2, CLN3, CMTM3, SGCE, PSME1,
KLF9, RTN2, DOK4, YPEL3, ZNF23, ANKRD1, STMN3, CDH23, AIM2, HMGN4, IMMP2L, HSD17B8, AIG1, INHBA, SERPINE2, ZNF548, ETNK2, PDK3, MELTF, COXFA4L3, PPM1J, MAG, CA9, SCHIP1, ZNF560,
ACAT2, TSPAN2, HLA-E, STRA6, PLAAT4, CCDC160, JAK3, ANKRD29, HOXC11, HABP4, RNF170, ZNF880, MAGED2, RASD2, PCYOX1L, ORAI2, GABARAPL1, ACSL3, CD83, AXL, ZDHHC1, ALDH3B2, STMN1, PTPRH, MMP14,
PTP4A3, HSD17B14, USP2, CNN3, CISH, CREB3L4, CDCA7L, INSIG1, PLA2G7, ERG28, AOPEP, CDC42EP5, LRRC23, C1RL, SLC16A14, ANG, COL9A2, ZSCAN31, VSIG10L, PRKCG, ACY1, CA11, SLC48A1, TP53INP2, RARRES1,
UBE2L6, UPK2, MMD, RAP2B, ALOX5AP, FIBCD1, FDPS, TSPAN9, ZBED8L, MAP2, ORMDL3, CERCAM, GJB2, SOHLH2, TMEM97, BBS12, TMEM61, TNNT1, KREMEN2, CACNG6, SC5D, CFDP1, CFB, ABCB6, TP53,
VSTM5, PPP1R14C, HDAC9, LGALS1, DEPP1, SMAD7, CLCN4, GSTO2, RECK, ARTN, FGF23, TPM1, DMTN, CALR4P, IDH2, CIMAP1B, INSIG2, JRKL, KRT34, TM7SF2, ADRB2, BBC3, OLR1, FADS1, CCDC157

Down-regulated or lower (250):
ABAT, ABCA13, ABCG2, ABHD12B, AC004057.1, AC026348.1, AC073065.3, AC087163.2, ACOX2, ADAM12, ADAM8, ADAMTS15, ADORA2A, AGFG2, ANKRD20A5P, AP003419.11, ARHGAP18, ARHGAP27, ARHGEF4, ARRB1, ATG16L1, ATP6V0A2, ATXN3, BCL6, BICDL1,
BMAL1, C11orf86, C2CD2L, CAMK2D, CAPN14, CAPN15, CDCP1, CDK11A, CEACAM1, CEACAM3, CEP170B, CH17-296N19.1, CH507-42P11.8, CH507-9B2.5, CHN2, CHURC1-FNTB, CLDN1, CLMP, CLU, CNIH3, CPA4, CRISPLD2, CRLF2, CST1, CST4,
CTD-2302E22.5, CTH, CYP26B1, CYP2C9, CYP3A7, DDIAS, DDX23, DENND5B, DGKG, DGKQ, DHRS9, DMBT1, DNAH2, DOCK4, DOCK8, DYNLT2B, E4F1, EFNB1, EGLN1, EHD2, ELF5, ELL2, EPAS1, EREG, EVA1A,
FAM13A, FCGBP, FGFR1, FOXE1, FRY, FYB1, GABRP, GALNT4, GGA3, GLS, GLYR1, GPR75-ASB3, GRAMD1B, GRIK3, GRIN1, GRWD1, H2AC6, H2BC12, HAS3, HBEGF, HIF1A, HYAL4, IFFO2, IFNWP19, IL33R,
IPO13, IRF9, ITGA5, ITPR1, JAKMIP3, JCAD, KCNK5, KCTD6, KIF13A, KITLG, KLHL18, LAMB3, LINC02693, LMO7, LOXL2, LRRK1, LUC7L, MAMLD1, MAN2A2, MICALL1, MICALL2, MIGA2, MLKL, MMP28, MPZL2,
MTSS2, MXD1, MYH15, NAP1L4P1, NCEH1, NDOR1, NDRG4, NECTIN1, NOP2, NPLOC4, NPM1P39, NPTX1, NRN1, NRP2, NTSR1, NUGGC, OAS1, OGDH, OSBP2, OTUD1, P2RX6, PAG1, PAK3, PAK6, PALM3,
PAPPA, PAQR5, PC, PCSK5, PCYOX1, PDE10A, PEAR1, PGLYRP3, PGLYRP4, PHRF1, PITRM1, PKD1P1, PLCXD3, PLEKHM1, PLIN4, PNLIPRP3, POLN, POM121B, PROZ, PSD4, PTGER4, PTX3, PYGB, RAPH1, RASSF5,
RAVER1, RNF128, RP11-162P23.2, RP11-269G24.7, RP11-423H2.1, RP11-468E2.1, RP11-47I22.4, RP11-62J1.3, RP11-641D5.1, RP4-583P15.15, RPTOR, RTN4RL1, S1PR3, SAFB2, SBF1, SCARA5, SCGB3A2, SDHAP3, SEMA3B, SEMA7A, SERINC2, SERPIND1, SFRP1, SFXN5, SGSH,
SH2D1B, SIRPB1, SIRPB2, SIRPB3P, SIRPG, SLC20A1, SLC25A20, SLC5A11, SLC6A12, SLC6A14, SLCO4A1, SMG1P2, SNX21, SNX33, SPDYE11, SPDYE9, SPP1, STK17A, STRIP2, SYNPO, SYT12, TAC4, TBC1D24, TBC1D30, TBL1X,
TENM4, TFPI2, TGFBR3, TIMP3, TINCR, TM4SF19, TM4SF19-DYNLT2B, TMEM184A, TMEM229B, TMPRSS4, TNFRSF1B, TNXB, TOM1L2, TPBG, TSPAN19, TUBGCP3, UNC5B, UNKL, VIM, WDR62, WIZ, WWTR1, ZEB1, ZNF469, ZNF778

Gene list: Rna-Seq Pc9 Tolerant Gefitinib GSE117610 1
Study: GSE117610
